Gene set: HMGN5 Overexpression of mutated NSBP1SE protein which does not bind to mouse GSE16564 sample 2300
Species: Mus musculus
Database: Enrichr library Gene Perturbations from GEO
Study: GSE16564
Set type: genes differentially expressed after knockdown, knockout, mutation or overexpression of the named gene
Resource: http://www.ncbi.nlm.nih.gov/geo/

Up-regulated or higher (243):
Smim1 Gon4l Bcl2l1 Tmem250 Ackr4 Lsm14b Pmf1 Psmb1 Med30 Nup98 2610303G11Rik Carm1 Pan3 B4galt1 Slfnl1 Cyp3a16 Map3k12 2600001M11Rik Mreg Ppy Nhlh2 Sephs2 Ccdc24 Ppp1cb Gbp6
Klf2 Cgn Ss18l2 LOC100504854 Sgms1os1 Cox8b Doc2a Cxcr4 4930413F20Rik Sco2 4933427C19Rik Tcf20 Myo1h Pgbd5 4930509H03Rik Cplx2 1700029H14Rik Inpp5e Dpysl2 Morf4l1-ps1 4933406B15Rik 2310007O11Rik AU016916 Snap25 Ptges3
C230098O21Rik Wtap 4921515G04Rik Ermardl1 Ivl Msmo1 LOC676708 Gatad1 Dcpp3 A730089K16Rik Slc3a1 Gm3150 Ywhaz Il3ra Fam221b Spout1 Rslcan18 Actb Mab21l2 Suz12 Tubb2a Rps6-ps2 Atp2b3 D4Ertd103e Slc22a16
Cd74 Klhl9 AU022554 Nudt21 Zscan26 4930528G23Rik 2210409E12Rik Dync1li1 4930517N10Rik A630039O03Rik LOC100505168 Ptcd1 Pde6h 9430038I01Rik Tcl1b3 Zfp316 LOC100505062 Lce3b Gpr20 Eno1 Rrn3 Pdcd4 Agbl5 Actrt1 Prickle3
Eef2kmt Actr2 9530046B11Rik Nme5 C820005J03Rik Pfn3 Hmgcs1 Morf4l1 AW061147 Snrnp35 Snx22 Srrd Srrm3os Sod1 BC016548 Tmem181b-ps Hnrnpul1 Ndufab1 Hnrnph2 Wnt11 Rasip1 Sox5os1 Mgat5b Smg7 Pbx4
Pigb Tsks LOC100504128 Tas1r3 Cbx3 Mup5 Tmod1 Set 4930527J03Rik Kdelr2 Acat3 Scn10a Mela Wdr87 Mrpl34 Gm16740 C87926 Mef2b Gfpt2 Raf1 Lbr Dnah11 Pcnp Gm12264 Dedd
Insig1 Gm7536 GM19586 Rims1 Rbm15 Cldn25 Mogat2 Ythdf2 Zcchc10 Gm10401 Arglu1 Pam Slc39a1 Cnot9 E530011L22Rik Gm6787 Snapin Rdh13 Cuta Slc30a1 Idi1 Cd274 Rpf2 Gimap1 Lrrc8a
Sema4b Myef2 Acvr2a 4833428L15Rik Enthd1 Capn3 Gltp Fbxo46 Rnf123 Sirt6 Fanci Il13ra2 Jmjd8 1700018L02Rik Rasl11b Gm11738 Ppp1r14b Il15 1700012E03Rik Adamts19 Mdk Otub1 GM20249 1700096K18Rik Tgm6
Trex2 Msrb2 Rab20 Pabpn1l Ltap1 Med6 Dnah17 B2m Cpz Drc5 C86942 Timmdc1 Yipf2 Aanat Ggnbp1 Hdgf Fam170b 1700001K19Rik Morc1 Nr1h4 Lyrm4 Endog Thoc1 Cdcp3 Upf1
Tesk1 Mustn1 Kdm8 Lgr4 Tshz3 Gnl3l Gnb1 Hmgb1l Odf4 Tmem278 Lamb2 Clip2 GM20213 Dhcr7 Ifi27l2b Klc3 Gm10330 Crybb1

Down-regulated or lower (357):
130004C03, 1700024J04Rik, 2010004M13Rik, 2210402A03Rik, 2310035P21Rik, 2310068C19Rik, 2610027H17Rik, 2610202C22Rik, 2810021J22Rik, 2810040C05Rik, 2810416A17Rik, 2810455B08Rik, 3010001F23Rik, 3110005L24Rik, 3300002P09Rik, 4633401B06Rik, 4732423E21Rik, 4832406H04Rik, 4921524J17Rik, 4930577N17Rik, 4930595D18Rik, 4932439E07Rik, 4933415E08Rik, 4933431K14Rik, 5330406M23Rik,
5330428N10Rik, 5330434G04Rik, 5730409N24Rik, 5730411F24Rik, 5830408C22Rik, 5830443J22Rik, 5830469G19Rik, 6030487A22Rik, 6330417A16Rik, 6430501K19Rik, 6430537K16Rik, 6720462K09Rik, 7030407E18Rik, 8030425K09Rik, 9030425P06Rik, 9130004J05Rik, 9130022E09, 9330112F22Rik, 9630019E01Rik, 9930017N22Rik, 9930031P18Rik, A130012E19Rik, A130064L14RIK, A130078K24Rik, A330076H08Rik,
A430061O12Rik, A430102J17Rik, A630072M18Rik, A830091E24, A930004J17Rik, A930024E05Rik, AA409289, AA409587, Acbd7, Acy3, Adam12, Adm, AI120166, AI131651, AI480624, AI596198, Aldh1a7, Ampd3, Ankrd37, Ankub1, Ano9, Anxa13, Aox3, Apaf1, Apof,
Arrdc3, Asgr1, Asxl3, Atosa, Atp7a, AU014972, AU015581, AU021025, AW557046, B130040O20Rik, B230214O09Rik, B230334L07Rik, B430105G09Rik, B930012P20Rik, B930025B16Rik, B930068K11Rik, B930093H17Rik, B930095G15Rik, BB182297, BB557941, Bbof1, Bbs1, BC023969, BC046401, Bhlhe40,
Bmp7, C030013E06Rik, C030034E14Rik, C030048H21Rik, C130034I24Rik, C130057M05Rik, C130068B02Rik, C1galt1, C1qtnf12, C230007H23Rik, C230011H18Rik, C430003N24Rik, C530014P21Rik, C630016I17Rik, Ca9, Cabcoco1, Ccdc117, Ccdc68, Ccng2, Cdk17, Cdkn1c, Celsr1, Chchd2l2, Cilp, Ckb,
Clu, Cobll1, Coxfa4l2, Cpsf6, Crebrf, Ctxn2, Cwf19l2, Cyp2c55, D030020J04Rik, D030029J20Rik, D030041H20RIK, D10Ertd709e, D11Ertd80e, D130043K22Rik, D130084N16Rik, D18ERTD232E, D19Ertd409e, D230044B12Rik, D430033H22Rik, D5Ertd505e, D8Ertd51e, D930017J03Rik, D930050J11, Dach2, Dapp1,
Ddc, Depdc7, Dixdc1, Dmkn, Dnajc28, Dnajc3, Dock10, Dock11, Dpp6, Dsp, Dusp14, E030016H06Rik, E230012J19Rik, E330018D03RIK, E430024C06RIK, Ece1, Efna1, Elavl4, Elf3, Eno3, Erlec1, Esrp1, Fabp7, Fam162a, Fam90a1b,
Fbxo32, Ffar4, Fosl2, Frat2, Frem1, Frmd4b, Fv1, Fxyd3, Gbe1, Gcdh, Gem, Gfi1, Gm14326, Gm15527, Gm15535, Gm15834, GM17238, Gm17249, Gm19451, GM19491, Gm19544, Gm19990, GM20120, Gm2590, Gm4274,
Gm8615, Gm9484, Gna14, H2ac25, H2bc13, H2bc21, H2bc4, Hamp, Heca, Heg1, Higd1c, Hoxa1, Hoxb6, Htr3a, Icam1, Ifitm1, Ift70b, Igf2bp2, Igip, Inpp4a, Irs1, Jakmip3, Junb, Kbtbd11, Kcnh1,
Kcnq1ot1, Kdm3a, Klhl24, Klhl42, Klk1, Lgals3, Lgals9, Lgi1, Lhx2, Limch1, Lncpint, LOC100505067, LOC102636257, LOC553089, LOC553096, LOC74457, LOC75771, Lockd, Lrrc75b, Lrrn3, Malat1, Man1a, Mbd5, Megf11, Meis1,
Mir17hg, Mtus1, Mylip, Myzap, Ndrg1, Neat1, Necab2, Nefl, Nemp2, Nme3, Nol4, Nptx1, Nrp2, Ntn5, Nxt2, Ogt, Onecut2, P4ha1, Pacrg, Pagr1a, Pak3, Pcdhb4, Pcdhb5, Pcdhb7, Pcdhgc4,
Pcolce, Pdgfc, Pdk1, Perp, Pex7, Pglyrp1, Pgm2, Pgm2l1, Plod2, Plscr1, Pnliprp1, Ppp1r3c, Pten, Ptpn3, Purg, Rab27b, Ralgapa2, Rbl2, Rbm3, Pan2, Rdh5, Rimkla, Rlf, Rnf145, Rpap2,
Rpl17, Rsrp1, Selenbp1, Selenop, Sema5a, Serpine1, Serpine2, Sesn3, Shtn1, Slc25a27, Slc2a4rg-ps, Slc39a2, Slc43a1, Slco3a1, Slitrk1, Smim45, Snord89, Spag6, Spats2l, Stat5a, Stbd1, Strip2, Stxbp5, Tafa1, Tbc1d30,
Tfpi2, Tgif1, Tirap, Tm6sf1, Tmem45b, Tnfsf8, Tnfsf9, Top3a, Tox3, Tst, Ttc6, Umodl1, Unc5cl, Upf3b, Vezt, Vmn2r96, Vwf, Wwp1, Zbed6, Zc3h12d, Zfp395, Zfp418, Zfp455, Zfp458, Zfp473,
Zfp52, Zfp53, Zfp551, Zfp626, Zfp934, Zfp949, Zfp953
